Organism: Homo sapiens
Source: Enrichr library LINCS L1000 Chem Pert
Set type: genes differentially expressed after treatment with a drug or compound
Resource: https://clue.io/

Up-regulated or higher (57):
- NRP2 (neuropilin 2)
- MAGOHB (mago homolog B, exon junction complex subunit)
- PGAM1 (phosphoglycerate mutase 1)
- RAD50 (RAD50 double strand break repair protein)
- DHRS7 (dehydrogenase/reductase 7)
- ATP5PD (ATP synthase peripheral stalk subunit d)
- ANXA2P2 (annexin A2 pseudogene 2)
- LOX (lysyl oxidase)
- COPS7B (COP9 signalosome subunit 7B)
- CAPRIN1 (cell cycle associated protein 1)
- OR10J1 (olfactory receptor family 10 subfamily J member 1)
- SLC35F2 (solute carrier family 35 member F2)
- LAMC3 (laminin subunit gamma 3)
- MPP3 (MAGUK p55 scaffold protein 3)
- XBP1 (X-box binding protein 1)
- ARFGAP1 (ARF GTPase activating protein 1)
- TG (thyroglobulin)
- FAM149B1 (family with sequence similarity 149 member B1)
- NCK1 (NCK adaptor protein 1)
- CHRNG (cholinergic receptor nicotinic gamma subunit)
- PSMF1 (proteasome inhibitor subunit 1)
- DLEC1 (DLEC1 cilia and flagella associated protein)
- CEBPD (CCAAT enhancer binding protein delta)
- KAZALD1 (Kazal type serine peptidase inhibitor domain 1)
- CD33 (CD33 molecule)
- CYP51A1 (cytochrome P450 family 51 subfamily A member 1)
- AKR1A1 (aldo-keto reductase family 1 member A1)
- CALY (calcyon neuron specific vesicular protein)
- ADCK2 (aarF domain containing kinase 2)
- IPPK (inositol-pentakisphosphate 2-kinase)
- AKIRIN2-AS1
- REEP4 (receptor accessory protein 4)
- ADH5 (alcohol dehydrogenase 5 (class III), chi polypeptide)
- CA4 (carbonic anhydrase 4)
- KLK13 (kallikrein related peptidase 13)
- APOOL (apolipoprotein O like)
- QTGAL (queuosine-tRNA galactosyltransferase)
- GM2A (ganglioside GM2 activator)
- ADH1B (alcohol dehydrogenase 1B (class I), beta polypeptide)
- CTSL (cathepsin L)
- ATP2B1 (ATPase plasma membrane Ca2+ transporting 1)
- ARID4B (AT-rich interaction domain 4B)
- TMCO1 (transmembrane and coiled-coil domains 1)
- NRSN2 (neurensin 2)
- DECR2 (2,4-dienoyl-CoA reductase 2)
- ANXA2P1 (annexin A2 pseudogene 1)
- CD8B (CD8 subunit beta)
- TGM3 (transglutaminase 3)
- MEAK7 (MTOR associated protein MEAK7)
- ALDH3B1 (aldehyde dehydrogenase 3 family member B1)
- MTCL1 (microtubule crosslinking factor 1)
- IDUA (alpha-L-iduronidase)
- ZNF407 (zinc finger protein 407)
- COPS8 (COP9 signalosome subunit 8)
- BAZ2A (bromodomain adjacent to zinc finger domain 2A)
- GABBR2 (gamma-aminobutyric acid type B receptor subunit 2)
- LILRB3 (leukocyte immunoglobulin like receptor B3)

Down-regulated or lower (28):
AAK1, ABHD6, AHNAK, AK2, ALMS1, APEH, ATF7IP, BDH2, BTN2A2, CAPN10, CLN5, DNTTIP2, DUSP6, EIF4B, HCG4B, HDGFL3, HDLBP, HLA-DOA, HOXA10, HTR3A, ITGA8, KCTD5, LOC100505650, NIPSNAP1, NUDT21,
SMARCC1, SMNDC1, UTP25

Gene set: CPC006 THP1 6H-am580-10.0
